# Celecoxib_A-427

Organism: Homo sapiens
Source: Harmonizome dataset Tahoe Therapeutics Tahoe 100M Perturbation Atlas
Set type: drug perturbation
Association: gene-drug perturbation associations by differential expression of gene following drug perturbation
Measurement: gene expression by RNA-seq

Celecoxib perturbation in A-427 cell line (Tahoe Therapeutics)

Increased expression (100):
HSP90AB1, HSP90AA1, TMSB10, NLGN1, YAP1, WWOX, ERO1A, PFN1, PCBP2, HSPD1, EPHA6, ROBO2, TENM3, VMP1, ANKRD12, PABPC1, EIF4G2, POTEF, SCD, PTMS, IMMP2L, LRRTM4, CNRIP1, IPO7, LUC7L3,
PCDH7, PCDH9, ZSWIM6, TBK1, TXNRD1, PHLDA1, MBD5, LRBA, FXR1, PDIA6, HNRNPA2B1, POLR2A, PRELID2, RPS19, RSF1, CPOX, CCNL1, CCDC88A, HSP90B1, DCBLD2, DDX5, LRMDA, TMEM41B, PITPNC1, RPS4X,
NFAT5, EML6, ROCK1, ATP11A, CDK6, ZNF207, EEF1A1, UBR4, USP9X, UBA6, RBM25, PSMD14, BIRC3, NBAS, ERRFI1, EIF4G1, POLA1, CBX3, ARID1B, SQSTM1, ARRDC3, HSPH1, EPHA5, HELLS, PPDPF,
RPS6, ZNF292, FHIT, ANP32B, ANXA5, MARK3, LDHA, YWHAZ, JMJD1C, YBX1, PHC3, CEP126, SREK1, TUSC3, THSD7A, NPM1, PCM1, USP14, SON, ATP11B, KTN1, TRA2B, TNPO1, TPM3, PNN

Decreased expression (100):
SMURF2 RPL26 TPT1 IFIH1 RPL37A NAP1L1 HSPA5 LMO7 MMP12 AREG NR5A2 RPS27A STARD4 CLDN1 RASAL2 RPL35A RPS8 RPS12 GCG RPS3 CALM2 ANXA1 PDE4D MYL12B ADGRG6
DPYD PTMA DLC1 CAVIN1 RERE RPL11 CMIP DST ARL6IP1 TOP2A RPS29 MYPN ZNF804A LARS1 PA2G4 MDM2 RPL12 MYL12A ZNF217 RPS24 ANKRD28 RPL31 RPS13 TFPI PATJ
RAD21 VIM ACBD6 SYT1 RSL1D1 BCHE BIRC2 LARP1 EGFR SNCA RPL13A CUBN COMMD10 ITGBL1 RPS25 ANKHD1 BIRC6 SLC38A2 CENPF RPL38 TUBB4B EZR RPS23 AP3S1 ALDH1A1
TM4SF1 ITSN1 TPR INTS6 FTL RPS16 EIF2AK1 MAP4 SRGAP1 WASF2 NCOR1 ERBIN HMGA2 RPS17 EHBP1 PRDX1 RPL23 RAI14 RACK1 KIF5B CARD16 VTI1A ELP4 VPS8 SEMA3A
